Organism: Homo sapiens
Source: Enrichr library LINCS L1000 Chem Pert
Set type: genes differentially expressed after treatment with a drug or compound
Resource: https://clue.io/

Up-regulated or higher (70):
ADCY2 ADH5 ADRA2A ADRA2B AKR1C3 ASAP2 ASCC1 ASRGL1 B9D2 BAP1 BMP7 BNIP3 BTF3P11 C2CD5 CBLL1 CCL25 CDH3 COCH CORT CYP2W1 DDX31 DKFZP434A062 DNAH9 DNMT3L DYNC2LI1
EDEM1 EPOR ETF1 FLT1 FOXG1 GAR1 GTF2H2B GUF1 GYS1 HSD17B11 IFT122 IL22RA1 INPP4A ITGA4 KDM4C LAMB4 LGALS4 LHX1 MAIP1 MAP2K2 MEIS3P1 MNAT1 MT1G MTMR7 NBR1
NCR3 NEU2 NOTCH1 NPHP4 OPRM1 PATJ PCDH7 PKP3 PPP1R14B RGS9 SLC26A1 SMC1A SNCA STX1A TAX1BP1 TCF12 TMEM144 TMT1A TP53BP1 TRIM13

Down-regulated or lower (57):
- ADCK2 (aarF domain containing kinase 2)
- CEP104 (centrosomal protein 104)
- PSME2 (proteasome activator subunit 2)
- BTBD7 (BTB domain containing 7)
- HAGH (hydroxyacylglutathione hydrolase)
- FERMT2 (FERM domain containing kindlin 2)
- TIMM17B (translocase of inner mitochondrial membrane 17B)
- EED (embryonic ectoderm development)
- ADRA1A (adrenoceptor alpha 1A)
- ANXA3 (annexin A3)
- FUBP1 (far upstream element binding protein 1)
- LAGE3 (L antigen family member 3)
- RUVBL1 (RuvB like AAA ATPase 1)
- OXCT1 (3-oxoacid CoA-transferase 1)
- DLG3 (discs large MAGUK scaffold protein 3)
- APBB2 (amyloid beta precursor protein binding family B member 2)
- NOP14-AS1 (NOP14 antisense RNA 1)
- COPB2 (coat protein complex I subunit beta 2)
- CD47 (CD47 molecule)
- ARHGAP25 (Rho GTPase activating protein 25)
- BAD (BCL2 associated agonist of cell death)
- CASP3 (caspase 3)
- CYFIP2 (cytoplasmic FMR1 interacting protein 2)
- RXYLT1 (ribitol xylosyltransferase 1)
- ARMC8 (armadillo repeat containing 8)
- PXN (paxillin)
- LAMA3 (laminin subunit alpha 3)
- HROB (homologous recombination factor with OB-fold)
- ZMIZ1 (zinc finger MIZ-type containing 1)
- COL4A6 (collagen type IV alpha 6 chain)
- GPX7 (glutathione peroxidase 7)
- KIF14 (kinesin family member 14)
- EGFR (epidermal growth factor receptor)
- H2AC8 (H2A clustered histone 8)
- DKC1 (dyskerin pseudouridine synthase 1)
- GRK3 (G protein-coupled receptor kinase 3)
- CRYBB1 (crystallin beta B1)
- GK (glycerol kinase)
- IL16 (interleukin 16)
- STAT5B (signal transducer and activator of transcription 5B)
- DAXX (death domain associated protein)
- COL5A1 (collagen type V alpha 1 chain)
- CDKL5 (cyclin dependent kinase like 5)
- STAT1 (signal transducer and activator of transcription 1)
- ASB1 (ankyrin repeat and SOCS box containing 1)
- ATP6V1D (ATPase H+ transporting V1 subunit D)
- ZC2HC1C (zinc finger C2HC-type containing 1C)
- MYL9 (myosin light chain 9)
- DBN1 (drebrin 1)
- DEGS1 (delta 4-desaturase, sphingolipid 1)
- FKBP1A (FKBP prolyl isomerase 1A)
- ATP5MJ (ATP synthase membrane subunit j)
- AOAH (acyloxyacyl hydrolase)
- GABRR2 (gamma-aminobutyric acid type A receptor subunit rho2)
- FAM13A (family with sequence similarity 13 member A)
- NOSIP (nitric oxide synthase interacting protein)
- ATP8B4 (ATPase phospholipid transporting 8B4 (putative))

Gene list: CPC006 SW620 6H-BRD-K28907958-11.1
